Gene list: LJP007 HT29 24H-vorinostat-10
Species: Homo sapiens
Database: Enrichr library LINCS L1000 Chem Pert
Set type: genes differentially expressed after treatment with a drug or compound
Resource: https://clue.io/

Up-regulated or higher (185):
EPB41L2, GET1, NHERF1, LPCAT1, NOTCH2NLA, DBN1, UAP1L1, PCSK1N, EPHX1, NME5, MSRB2, LTA4H, BZW2, CD59, JARID2, RNFT2, YPEL5, MICAL1, CDH3, SELENOP, MAGEB2, GNS, H2BC5, TCFL5, CARMIL1,
NOSIP, TMSB15A, MICB, SERPINE2, NPIPB3, BLVRB, BSCL2, IER5, SNX2, DDX3Y, HEXIM1, STXBP1, TSPYL5, EEF1A2, LIPA, SMARCD3, CDKN1A, ATP6V1D, HMG20B, RGS2, TM7SF2, CDKN1C, FBXO2, GNAI2, SQSTM1,
SLC6A8, HCFC1R1, PDPK1, COL1A1, KDM5D, GNB5, OAT, FADS1, ZMAT3, TNNT1, IFI6, SPTSSA, GLRX, CTSL, DMXL2, MCOLN1, RAB29, CHGB, CRABP1, SYT1, ADAMTS5, LGALS1, PCMT1, TSPAN4, ISYNA1,
OLFM1, SCPEP1, VWA5A, MAPT, ADARB1, NUCB2, ADCY9, FZD2, DNAJB1, CYFIP2, H1-2, CITED2, FOSB, ITM2A, CACNA2D2, L1CAM, SPINK2, CIRBP, TPP1, TUBA1A, STX1A, GADD45B, AMDHD2, SNAP25, ASMTL,
FAM117A, GDPD5, ID2, PRAF2, PLK2, BLVRA, PAPSS2, NPC2, CYP1B1, TMEM135, CYP26B1, FN1, IDH1, BNIP3L, H2AC25, METRN, GLS, ZNF277, CLEC3B, LCMT1, SAT1, IFI30, ABCA7, ANO10, GRN,
ALDOC, GM2A, G6PD, GSTA4, RTN2, NEU1, SSR3, LGMN, PHYH, RAD9A, ADA, CCNG2, ASRGL1, RPS6KA2, ABCB6, INSIG1, RPS4Y1, FKBP1B, NUPR1, DLK1, AKR1A1, PNMA8A, MXRA7, LAPTM4B, STAT1,
ADGRL1, STAT3, ARHGAP29, KLHL24, MB, TUBB2A, EIF1AY, AAMDC, SLC2A3, PBXIP1, CHST12, FADS3, LPIN1, WIPI1, VAT1, KIF2C, AOX1, RTN3, ISG15, PNMA2, SUGCT, RIMS3, MAN2B1, DNAJC6, DHRS2,
NPC1, FOXO4, OSR2, NEAT1, PLA2G15, TAX1BP1, STK17A, HLTF, SNN, MT1X

Down-regulated or lower (173):
ACSL5, ADGRG1, ADH1C, ADI1, ALDH3A1, ALDH5A1, ANK3, ANXA1, ANXA10, AQP9, ARHGDIA, ARHGEF2, AUTS2, BDH1, BTG3, C1QBP, CA12, CBFB, CCDC86, CDC50B, COBLL1, COL6A1, COMT, CSF2RB, CTPS1,
CTSE, CXADR, CXCL14, CYP3A5, CYP4F3, DCTD, DDX21, DEK, DENND2D, DEPP1, DKC1, DKK1, DPH2, DSG2, EIF1AX, ELOVL6, EMG1, EPCAM, ERBB2, ERLIN1, ESRP1, ESRP2, ETS2, F5, FA2H,
FASN, FERMT1, FIS1, FOSL1, FXYD3, GABRP, GALNT3, GALNT7, GART, GATAD1, GPR37, GPRC5A, GPX2, GRWD1, GSAP, GSTO1, GTF3A, GZMB, HMGCS2, HPGD, IFRD2, IL1R2, IL1RN, ITGA6, JADE2,
KANK1, KLF9, KLK10, KLK6, KRT13, KRT20, LRIG1, LTF, LYZ, MAFF, MAL, MANSC1, MAP3K5, MAP7, MAPK13, MCCC2, MECOM, METTL1, MGST2, MME, MPZL2, MRPL15, MTHFD1, MYC, MYRF,
NMI, NOP16, NSD2, P4HTM, PAICS, PLAT, PLBD1, PLOD2, POGK, PON2, PPIF, PSCA, PTPRZ1, PUM3, QDPR, RAB25, RAD23B, RCN1, RGCC, RGS5, RPIA, RPL10, RRM2, RRS1, S100P,
SCEL, SCUBE2, SERPINA1, SF3B3, SLC25A15, SLC27A2, SLC35F2, SLC5A6, SLCO4A1, SMAD3, SMAGP, SORL1, SPINK1, SPRR3, SPRY2, SRC, SREK1, SRM, SRSF2, SRSF7, ST7, STEAP1, SYNCRIP, TACSTD2, TAGLN2,
TFF1, TLCD3A, TM4SF1, TMEM33, TMPO, TMPRSS4, TOX3, TRIM29, TSKU, TSPAN8, TTLL12, TWF1, TYMS, UBE2J1, UCK2, UFC1, UPK1B, VWF, WEE1, XBP1, XIST, ZBTB38, ZWINT
